Organism: Homo sapiens
Source: Harmonizome dataset LINCS L1000 CMAP Signatures of Differentially Expressed Genes for Small Molecules
Set type: small molecule perturbation
Association: gene-small molecule associations by differential expression of gene following small molecule perturbation
Measurement: gene expression by L1000 assay

Increased expression (51):
1060P11.3, ARNT2, BEX1, BEX4, CA2, CDK14, CELSR1, CLCA4, COL4A5, CPE, CTNND1, CXCR4, DNAJA3, DPP4, EXT1, FKBP4, FTH1, FXYD3, GJA1, GRB7, HSPA4, IFNAR1, IGL, ITPR1, MAP7,
MEIS2, MEST, MSMB, PCP4, PEG10, PLA2G4A, PLEKHM1, PLIN2, PRUNE2, RAPGEF5, RGS5, RIPK4, RNASE6, RTN2, SEZ6L2, SLC6A8, SNAI2, ST6GALNAC5, SUPV3L1, SWAP70, TMEM158, TNFRSF21, TPD52L1, TRIB3, VEGFA,
XIST

Decreased expression (19):
- CYBA (cytochrome b-245 alpha chain)
- TPGS2 (tubulin polyglutamylase complex subunit 2)
- SET (SET nuclear proto-oncogene)
- IFITM2 (interferon induced transmembrane protein 2)
- CDKN1B (cyclin dependent kinase inhibitor 1B)
- ACOT9 (acyl-CoA thioesterase 9)
- YWHAE (tyrosine 3-monooxygenase/tryptophan 5-monooxygenase activation protein epsilon)
- TENT5A (terminal nucleotidyltransferase 5A)
- S100A11 (S100 calcium binding protein A11)
- IFITM1 (interferon induced transmembrane protein 1)
- RPL38 (ribosomal protein L38)
- TXNIP (thioredoxin interacting protein)
- CXCL8 (C-X-C motif chemokine ligand 8)
- RPL27A (ribosomal protein L27a)
- TCN1 (transcobalamin 1)
- ATP6V0E1 (ATPase H+ transporting V0 subunit e1)
- LIPG (lipase G, endothelial type)
- S100A2 (S100 calcium binding protein A2)
- CD99 (CD99 molecule (Xg blood group))

Set: BRD-K84924563_6-diazo-5-oxo-l-norleucine_A375_24.0_h_40.0_um
